# Raltitrexed

Organism: Homo sapiens
Source: Enrichr library LINCS L1000 Chem Pert Consensus Sigs
Set type: genes differentially expressed after treatment with a drug or compound
Resource: https://maayanlab.cloud/sigcom-lincs/#/Download

Up-regulated or higher (249):
UCP2, CDK2, PTGER4, LY6D, IL18, ATF3, DONSON, LTB, ASF1B, OLFM4, LMCD1, INPP1, CEBPG, RAD51, CXADR, CCN2, SMAD3, ABLIM1, ZWINT, CSTA, HLA-B, AKR1C3, PHLDA3, KRT6A, PSAT1,
TNFAIP1, GPRC5A, FBLN1, NR4A2, MYBL2, PPP2R1B, DPYSL3, LAMB3, FHL1, TRIAP1, ZW10, CTSK, GPX3, DUSP5, KLF4, HBB, S100A2, PLAU, PSMB9, ALDH3A1, FABP4, DMBT1, MOCOS, DUSP14, NMB,
ALDH1A3, NKX3-1, CXCL2, SPRR2B, PHYH, RAB5IF, NUP85, CCNE1, REG3A, SOCS1, ACKR3, SOAT1, NAT1, RRM1, FOSB, FHL2, GALE, TUBB6, RGS2, SERPINE2, FLT3, SPINK2, TFRC, JCHAIN, BEX1,
PCLAF, JAG1, CHAC1, EPHA2, IL6, PLK2, CCL2, HACD2, IFI6, STK39, GNAS, LAMP3, REG1B, GLRX3, HLA-A, KRT13, BTG2, PSMC3IP, ACKR1, PLEK2, PPL, IFI27, LXN, IDH3A, AEN,
TM4SF1, ID1, ASNS, GJA1, SPINT2, ANOS1, PXDC1, IRF8, CCL20, HOPX, FOSL2, TNFSF10, GDF15, LIMA1, SIK1, CENPU, FANCI, QDPR, ECM1, JPT1, NNMT, FOSL1, SLC7A5, CASP4, SPRR1A,
SOX9, HLA-DQA1, DTL, LYZ, PLAC8, PPP1R3C, ZMAT3, TYMS, SFN, RRM2, PRPF4, CKLF, SELL, CCL11, SERPINB5, FAS, TRIM22, IFITM3, LSM5, SLC20A1, CLU, FILIP1L, LHFPL6, FDXR, CCNE2,
CEACAM5, EMP1, BRCA1, CD36, FEZ1, PPIF, ADAMTS1, CCL19, MXRA7, MICAL2, TSPAN1, BTG3, RPA2, ADIRF, HBEGF, LIG1, F3, KRT19, RPS27L, CXCL14, SLC25A4, RAB32, CEACAM6, SESN1, UPP1,
PDGFA, TNFRSF10B, S100A10, TIMM8B, S100A8, CDKN1A, LOXL1, GSTM3, FGFR3, ASPN, CDC25A, RFC4, MET, AXL, AGT, AGR2, TRIM29, IRF9, AMOTL2, DDB2, ATP10A, DNAJC9, DUOX2, KRT18, CTSH,
RHOB, GPX2, GPX1, AMIGO2, THBS1, LGALS3BP, AREG, KRT16, GADD45A, KRT5, SP140L, CCND3, TUFT1, SPON1, PLA2G2A, PNP, CD69, CCN1, CCP110, GINS1, MDK, DCN, CDC6, PTGDS, FEN1,
REG1A, TXNDC9, PMAIP1, NXN, TUBB2A, SDC4, CARD10, DEFB1, C1S, G0S2, SEL1L3, CASP1, CXCL8, MCM2, TJP2, GATA6, TIGAR, CDK1, CILP, DKK3, PTGIS, CFB, CPA3, CD83

Down-regulated or lower (239):
STAG2, HSD17B11, BICRAL, UBE2D3, HMGB2, ZNF711, GLG1, NRP1, MAGEA3, DNAJC12, CENPF, ZNF148, FAM13A, SUPT3H, TIA1, PEX6, EBAG9, WT1, NES, TMEM260, ASPM, PTMS, CALR, PC, PLK1,
KYNU, CALB1, FXR1, TBL1X, TRPS1, GLUL, TMEM176B, HOXC10, EML4, COBL, FCGR2A, OPN3, LTBP1, PLCB1, CHD1, ALB, EIF4B, RBM47, FUBP1, CNOT4, IGF2BP3, AUTS2, ZNF227, RAD21, BTG1,
KIF14, TNKS, UBR5, SLC26A2, BCHE, FOCAD, PPBP, KLHDC10, BUB1B, MNAT1, NELL2, GABRA2, NDRG1, TOX3, MKRN1, SH3BGRL, HMOX1, CREB3L2, DAPK1, ABCC4, CD14, NTHL1, VPS13B, MTDH, BRD2,
GOLGA8A, CDC25B, DLGAP5, VEGFA, MYCN, GABRP, ADAM10, NDC80, LDAH, CENPE, UBE2S, FZD2, TDRD3, SLC35E2B, VAT1, NBPF10, CDKN1B, NVL, ANXA6, SATB2, NR2F2, CA12, SND1, TMT1A, LDB2,
CCNF, GPNMB, ST3GAL6, AGAP1, MBNL1, SOX11, CLDN8, MPPED2, HMGN5, SLC38A6, PPP2R5E, EMC2, TSEN2, SLC6A15, CADPS2, JMJD6, MAGEA6, MIA, PJA2, GTF2I, PLPP3, BUB1, DOCK4, MARCKS, SORL1,
NRN1, PTCH1, CHMP2A, TNNT1, ZNF518A, GPR88, MAZ, PSPC1, SEC62, ARL6IP5, TCF7L2, CDK19, LY6E, ARID1A, PEG3, C5AR1, SLC12A1, GSE1, ZNF580, VPS28, ADD3, ZNF91, CP, CLEC5A, CLEC11A,
EIF3E, CDA, PODXL, TTK, PTOV1, CNOT3, TGFB1, PAN2, ASCL1, SCGB2A2, ZBED8, DMTF1, OGT, PTPRZ1, PUM2, PRRC2A, E2F5, AUH, PTN, KRT23, YWHAE, DBP, PSMD10, WASL, PBX1,
SLC7A7, HSPA1A, TARBP1, EIF3A, TLN1, LMBRD1, RAP2A, HAL, LMAN1, PSRC1, SCGB1D2, ECPAS, ANKRD10, EIF3H, BSG, CCNG2, PNISR, AURKA, RALBP1, TFPI, INTS8, MXI1, SELENOP, SORBS2, OXTR,
HMG20B, GPC5, VAPA, MMP9, NPL, ATRN, MAGEA12, ZNF277, ROBO1, CDC20, CRABP1, DMXL2, GAL, RSBN1, NF1, KIF18A, SRD5A1, AFF1, RSRP1, KIF20A, HBP1, PNRC1, DIO1, SYT1, CSGALNACT1,
CDK14, LEPROT, RBPJ, INSIG1, NAP1L2, AHNAK, SFRP1, KAT6B, HOOK1, KRAS, GREB1, PCGF1, ATP1A1, AKAP9
